Combinatorial Export Aggressive B-Cell GSE63265 1
Homo sapiens, Enrichr library RNAseq Automatic GEO Signatures Human

Study: GSE63265
Set type: genes differentially expressed between conditions of a GEO RNA-seq study

Up-regulated or higher (250):
HYOU1, XRCC6, RP11-293I14.2, INCENP, IGF2BP1, TMEM170B, STRN, RBM14, TUBB, CCNB1, RP5-1022E24.6, NAA35, SF3B3, SRCAP, PIK3R1, SUPT16H, SRP72, NAA50, G3BP2, BLOC1S5-TXNDC5, EFTUD2, STARD7, STARD5, SRF, MICOS10-NBL1,
ANKRD52, HMMR, EHD3, HCFC1, GART, CENPS-CORT, TPX2, GTSE1, ESCO2, POLR1F, MFAP1, SHLD2, EIF4G1, KIF4A, FAM3C2P, POLR3B, NUP155, AARS1, URB2, CLSPN, ARHGAP11A, AURKA, NCAPH, CLIC4, ARCN1,
ZC3H13, FA2H, PRDM1, TUBA1B, ACLY, API5, TMED7-TICAM2, USP5, WAPL, UBA1, SART3, NOP9, UBFD1, RMI1, RP11-529K1.3, SHCBP1, GINS1, BIRC3, BNIP3P41, EPRS1, SMC1A, CDCA2, DTL, TMPO, PFKFB3,
BUB1, SNRNP200, DEPDC1, CSNK2A1, GFM1, BDP1, POLR2A, USP1, TANGO6, SEC23IP, SPAST, UTP20, ARHGAP19, HUWE1, WDR3, PHGDH, OSBPL11, SERPINA11, ASPM, XRN2, G3BP1, PRRC2C, TUBB4B, CCDC117, RANBP2,
RASSF2, RACGAP1, CPSF2, WDR82, LETM1, KIAA0232, PPP2R1B, ECT2, CCNB2, ANAPC1, DDX21, FASN, LARP4, UBE2G1, YWHAG, KPNA2, GTF2A1, BAZ1B, IREB2, RTCB, ATP13A3, C21orf91, KIF2A, PTBP1, RPS6KA3,
JUP, STAG2, TMEM164, DLGAP5, THUMPD1, MAP4, AL109923.1, SREBF2, PBRM1, ISG20L2, CTD-3074O7.11, NRAS, MCM2, FADS2, SF3A1, AC090094.1, SLC7A1, ANKRD33B, GTF3C4, FKBP5, RFC1, TNPO1, CCDC141, MCM10, PLAGL2,
POLR2B, DDX18, NLRP7, MTF1, CTR9, POLA1, POLR1G, AC126365.1, RNF144B, DDB1, HMGCR, PTPN1, CDCA8, MSMO1, BCL2L11, IKZF1, PTPN11, ACBD3, KIF20B, DDX6, DCTPP1, BPTF, KIF11, ZMIZ1, RBBP5,
DARS2, ICE1, BCL9L, PIKFYVE, GPATCH11, CCP110, DDI2, LCP1, SLC7A5, WDFY4, GMFB, CTD-2550O8.5, APOL6, PRPF8, AHR, RRM1, KCTD10, KIF14, KAT6A, IL21R, TENT4B, CDC20, TXNRD1, DHX8, SUV39H2,
GRWD1, ACSL3, STK4, CAPRIN1, TUBA1C, HEATR1, SUZ12, DDX46, KIF21A, KNL1, EIF2AK2, SON, NXPE3, PLK1, NUP160, CHD4, ELOVL6, AL078584.1, SLC31A2, WDR76, LSG1, DLD, SMARCC2, ABCF2, CCNT1,
STAT3, SIAH2, TRIM25, PSMD2, PSME3, ACTG1P22, UHMK1, SDAD1, NUP205, AP4E1, ETF1, RP11-8H2.1, IRF4, PSMD1, MRPL49, GSPT1, WDR36, EIF4EBP2, DHX29, AQR, CSNK1G1, METTL16, PANK3, SDE2, ABCF1

Down-regulated or lower (250):
RPL12, FXYD2, FN1, MSH5, ACAD11, CCDC159, RP11-452N17.1, NPC2, RPS4XP10, LPAR2, WDR13, WHRN, MTRNR2L12, CYP2D7, MT-ND1, AK1, MT-CO2, NPIPB15, P2RX1, TBKBP1, MTRNR2L10, RSRP1, C1S, RP11-500M8.7, MMP2,
OR7E38P, CCDC57, PRKRIP1, GPR132, FXYD5, TTC21A, TOP3BP1, HCG27, HSBP1L1, RAB31, PRG2, ATP5MC2P1, ISLR, NPIPB4, TMEM252, RBM6, PLPPR2, CXCL12, KRCC1, RABL2A, RP11-231C14.4, TAFAZZIN, LRP2BP, PGGHG, AGAP3,
NSUN5P2, C1QTNF3, H3-5, IL11RA, AP000769.1, SERPING1, BAMBI, WASH6P, AC104534.3, MT-ND6, PPP1R35, MRNIP, LGALS1, ATG16L2, FLT3LG, UBXN11, SMIM29, WDR27, ZNF692, MTRNR2L11, MANBA, RP11-75L1.2, CFAP44, MICAL1, ANO9,
SLC2A4RG, RNASET2, WASH2P, SHFL, FTH1P5, EME2, HRC, PHYKPL, CD63, RP4-777O23.3, CCS, CTD-3138B18.4, TM6SF1, KANK3, ZNF251, MRGPRX3, RIMKLB, DDAH2, PTGES, ZNF26, MTND5P10, MAN2C1, NEIL1, BMP1, FTH1P2,
DPP7, LDLRAP1, MYL5, HSF4, PDXP, CCNL2, TMEM198B, KIFC2, LDB2, IGFBP4, HAGHL, SAT1, HESX1, EIF3CL, IGLC7, VAMP1, SERPINB6, RPL9P29, ZNF558, RAB24, GSDMB, TUBG2, MTCO2P12, HLA-A, SPARCL1,
HTRA1, ABCA7, TYROBP, GADD45A, ENOSF1, PILRB, SMARCD3, TMEM80, ARGLU1, AGBL2, SIRPB1, NADSYN1, MTRNR2L4, TIMP3, CDK5RAP3, SAPCD1, SPG7, UPK3BL1, FAM156B, CLSTN3, SEPTIN4, VWF, CLYBL, NPEPL1, RPL37A,
OXLD1, RP11-64C12.3, EFEMP2, PLA2G4B, RBP1, RBM20, FAM193B, CSAD, MT-CO1, AC024937.6, NACC2, ORMDL1, SNHG32, LDLRAD4, COA5, BGN, ADTRP, CRYM, ADCY4, DNAH1, ITGAX, WASH7P, TTLL3, IGLC1, DOCK6,
PCED1A, MSH5-SAPCD1, CATSPER2, RPLP1P11, AC093838.4, HSPA6, FAAP20, RP11-141C7.2, GTF2IP20, LGI2, ZNF600, RP11-496H1.1, AHSA2P, ABI3BP, CAP1P2, CACNA1A, DDX11L2, MTRNR2L8, ARHGEF40, RP11-166B2.1, HLA-B, ACOXL, ABCA9, LAMB1, PRSS23,
ZNF234, RPS4XP7, IGFBP7, ACTG1P17, MTRNR2L1, LILRB2, GABARAPL1, CLEC2D, AMY2B, AC010970.2, ZFP36, AQP1, CACNB3, RPL13, BCRP3, SERPINF1, HCST, NME3, CXCL14, PHF1, RHBDF1, NLRP1, EDN1, UAP1L1, RP4-800G7.2,
GTF2IP1, SAA2, PTX3, NME4, GOLGA2P11, C12orf57, CTD-2207O23.3, AGAP7P, PDZRN3, SAT2, THBS3, SHC4, SFRP2, MTRNR2L6, NID2, AP003419.11, ARMCX7P, GTF2IRD2, RPS11, HSPA7, SUZ12P1, GNPTG, CPLX3, COLGALT1, MTND1P23
